Organism: Homo sapiens
Source: Harmonizome dataset LINCS L1000 CMAP Chemical Perturbation Consensus Signatures
Set type: small molecule perturbation
Association: gene-small molecule associations by differential expression of gene following small molecule perturbation
Measurement: gene expression by L1000 assay

Increased expression (101):
PCBP4 ZMYM3 RRM1 MUC16 P2RY6 ZC3H4 TFCP2 TRAM2 CYBC1 JADE2 XYLT2 SUOX GPR157 MAGEF1 HPS6 DOLK TFEB PSRC1 LMNB2 LRRK1 LRRC41 SLCO1A2 MTCL2 WDR77 P3H3
LMNB1 PLA2R1 SOX12 WDR82 SH2D2A ASIC1 MRPS34 CNP FADD XRCC1 SALL2 TRIP10 MRM1 BTG2 KRT8 CCDC51 PLPP2 INCENP APOL1 EMX2 MPZL2 KRT7 FAT2 ABHD11 GPR171
KRT18 TCF3 ZNF592 PGAP2 TARS2 NUCKS1 EPB41L1 SLC61A1 UBA7 GPSM2 RPL38 LY75 PAX2 DHX30 PDE3A CCR2 PLA2G7 PA2G4 SLC34A2 TGM2 HOXB7 LARS2 NSD1 RAD23A FES
PIGZ CIAPIN1 UBOX5 HIP1 BHLHE41 PART1 TM7SF3 RIC8A SMARCE1 ATP10A TMEM132A NUP98 NLRX1 UCP2 GPR45 EPN3 ZNF629 THOP1 CCND1 SCARA3 EFNA5 CHD4 C3orf18 NDST1 RNLS
GTF2F1

Decreased expression (148):
HMGCR, CYP51A1, MSMO1, HERPUD1, TSC22D3, CEBPG, ASNS, CHAC1, IDI1, EIF2AK3, RGS2, DNAJB9, CTH, CHIC2, IFRD1, XBP1, MAP1LC3B, HSD17B7, ERO1B, HMGCS1, ATF3, CGGBP1, ELL2, SPAG9, UAP1,
SC5D, HSPA13, SLC3A2, SLC19A2, RNF103, INHBE, DDIT4, TGDS, PIGA, NFIL3, YPEL5, KDM3A, MIS12, OSBPL2, HYOU1, DHCR7, DYRK3, HBP1, BTG1, ATF4, OSER1, LDLR, PKP1, NDEL1, BACH1,
INSIG2, SERINC1, PDIA6, IKZF5, KIAA0513, TBC1D15, KLF3, ODC1, STC2, UBE2D3, GOT1, MIR22HG, KRT34, MEF2A, SERP1, CSF2, HSPA5, SEL1L, NOL3, ZNF473, HBEGF, EIF1B, CHORDC1, CEBPB, FDPS,
SLC7A5, IL1R2, JMJD1C, CRY1, ZFP36, WRN, ABCG5, ACSL3, LRIF1, SLC1A4, NRBF2, PLVAP, TMEM39A, MACO1, NR4A3, IL11, NECAB2, LY96, LSS, ABHD3, SQLE, KDELR2, PSAT1, KLHL21, HSP90B1,
OGA, GOLGA5, SNX16, NUMB, EIF1, TMSB15A, CRELD2, FCMR, HSPA6, GEM, INTS12, CBLL1, EGF, IL6ST, SREBF2, HAX1, LIN37, GMFG, YTHDC1, TRIB1, EPX, DNAJB1, ZNF10, TMEM59, TIAM1,
TSPAN15, MOSPD1, UGDH, ARK2N, BAG3, CDC37L1, FKBP1A, NDFIP1, RSRC2, UPP1, P3H2, CRCT1, DMTF1, ZNF165, GPATCH2L, ITSN2, TRIB3, SH3BGR, CREG1, SUN1, GOSR2, KLF11, RAP1B

Gene set: BRD-K24204732
